Gene list: CPC012 ASC 24H-BRD-K00859168-10.0
Species: Homo sapiens
Database: Enrichr library LINCS L1000 Chem Pert
Set type: genes differentially expressed after treatment with a drug or compound
Resource: https://clue.io/

Up-regulated or higher (11):
- ZBTB24 (zinc finger and BTB domain containing 24)
- CYP1A2 (cytochrome P450 family 1 subfamily A member 2)
- ACHE (acetylcholinesterase (Yt blood group))
- BTBD7 (BTB domain containing 7)
- DTNB (dystrobrevin beta)
- ARHGAP26 (Rho GTPase activating protein 26)
- NPAS2 (neuronal PAS domain protein 2)
- TDRD3 (tudor domain containing 3)
- TAF6 (TATA-box binding protein associated factor 6)
- CD4 (CD4 molecule)
- FMR1 (fragile X messenger ribonucleoprotein 1)

Down-regulated or lower (39):
- ABR (ABR activator of RhoGEF and GTPase)
- ADCY7 (adenylate cyclase 7)
- ADRB2 (adrenoceptor beta 2)
- ASS1 (argininosuccinate synthase 1)
- ATP5MJ (ATP synthase membrane subunit j)
- ATP5PO (ATP synthase peripheral stalk subunit OSCP)
- AURKAIP1 (aurora kinase A interacting protein 1)
- B9D2 (B9 domain containing 2)
- BCLAF1 (BCL2 associated transcription factor 1)
- CD7 (CD7 molecule)
- CDC14B (cell division cycle 14B)
- CDH2 (cadherin 2)
- CDKN1B (cyclin dependent kinase inhibitor 1B)
- CFLAR (CASP8 and FADD like apoptosis regulator)
- CLEC7A (C-type lectin domain containing 7A)
- CNOT3 (CCR4-NOT transcription complex subunit 3)
- CNOT8 (CCR4-NOT transcription complex subunit 8)
- COPS7B (COP9 signalosome subunit 7B)
- COPS8 (COP9 signalosome subunit 8)
- CYP2R1 (cytochrome P450 family 2 subfamily R member 1)
- DDX31 (DEAD-box helicase 31)
- DLEC1 (DLEC1 cilia and flagella associated protein)
- DOCK6 (dedicator of cytokinesis 6)
- DYRK1B (dual specificity tyrosine phosphorylation regulated kinase 1B)
- EIF5A (eukaryotic translation initiation factor 5A)
- ENPP1 (ectonucleotide pyrophosphatase/phosphodiesterase 1)
- EXTL1 (exostosin like glycosyltransferase 1)
- IFI44L (interferon induced protein 44 like)
- LSR (lipolysis stimulated lipoprotein receptor)
- METRN (meteorin, glial cell differentiation regulator)
- MRPS16 (mitochondrial ribosomal protein S16)
- NALF2 (NALCN channel auxiliary factor 2)
- NOTCH1 (notch receptor 1)
- NTRK2 (neurotrophic receptor tyrosine kinase 2)
- OPLAH (5-oxoprolinase, ATP-hydrolysing)
- PAK4 (p21 (RAC1) activated kinase 4)
- POLE2 (DNA polymerase epsilon 2, accessory subunit)
- RAI14 (retinoic acid induced 14)
- UTP14A (UTP14A small subunit processome component)
